Organism: Homo sapiens
Source: Enrichr library L1000 Kinase and GPCR Perturbations
Set type: genes differentially expressed after knockdown, knockout, mutation or overexpression of the named gene
Resource: https://clue.io/

Up-regulated or higher (300):
LPCAT3 PDCD10 TUBG1 IFNA7 PRB3 IFNA17 SPAM1 ELOVL2 RRH COPS2 MRPL2 SPATA31F2P C22orf31 MPIG6B NME8 CSHL1 TOE1 PCDH11Y PGLYRP1 LRRC3 MAP3K2 WDR7 TIAM2 ARSD NARS1
ZNF292 TM6SF1 COBLL1 FAM135A SP2 IL9R LAMC2 SPIDR FAM204A NR6A1 MIR622 SCAND2P LLPH TNFRSF4 TNNI3K LOC728855 GPATCH1 ROBO4 MIP TTTY2 RASGRF1 PPP4R4 KRTAP9-9 TONSL VHL
KCNA10 GFPT1 TCFL5 TAS2R10 PRAMEF12 OR10H1 OR2F2 FAM50B MISP POU2F3 TMEM143 PDX1 LY6G6D LOC100131532 GYS1 RAD21L1 SOX1 PAPOLG POU3F3 QPCTL EFL1 GALNT3 AMFR AGRP CAPRIN1
H2AP MLH3 THNSL1 INTS3 RAB3GAP1 PUS7L ANP32CP NUP54 GOLGA6A H4C7 KLK15 CDX2 GAS8-AS1 PRAMEF10 ZNF614 OR12D3 DMC1 SLC35F5 PRLH SPICE1 ADRB2 POU3F4 CCND3 NPR2 TGIF1
GPR75 GPR25 ETV2 CCT8L2 ARFGAP3 SRP14 ZPR1P1 SLC5A4 XYLB RDX HCG9 TDG MAML3 LOC100093698 KMT2D LINC01587 GUCY1B2 GAGE1 FLJ11710 MYBPC3 IL5RA MLLT1 BTN3A3 MGAT5 CISD1
TSKS IL1RAPL2 EFHC2 FAM224A AREG SLC39A14 DPP4 ARHGAP25 CSTPP1 TMEM8B MBNL3 SMG7-AS1 MRPL41 TNP2 RAB32 TESPA1 CEP41 DND1 CDC14A HOOK2 NUP62CL DKK2 S1PR2 KIR3DL1 C16orf95
KRR1 NFKBIA OR7E24 RNF17 HOXB8 ICAM3 PRB4 LOC100130741 FOXK2 EDA SOX21 ATP8B3 ST20 HYDIN ARIH1 CXXC4 GPATCH2L KCNJ10 PCDHGA11 USH2A FAM186A TRPM1 MUSK GAPDHS CLEC4A
CASP4 ACRV1 AOC4P DDIT4 ELAC2 SIGLEC9 TRPC7 CLOCK MAP1LC3B TRIM15 CHMP2B CRACDL RPGRIP1L TSR3 KRTAP4-7 MKRN7P MAP3K13 GNRHR YTHDC1 TAS2R14 ADAMTSL2 MREG MUTYH SNAPC4 SCN10A
TAF1A ASCL3 OVOL2 LENEP PAX4 AKAP17A LCT ADCYAP1R1 PRDM11 RFX3 MLLT10 CLDN14 RAB14 CACNA1C HES2 MT3 PRO2964 GPR173 CTAGE1 LOC100131298 PRPS1L1 CENPQ ADTRP PRKCQ KLK14
PRKCD ZNF225 KRT20 OSBP2 MPL CFAP46 SOX14 NFKB2 AVPR1A PDHA2 PCSK2 TRIM10 ARL15 NEUROG1 RELA PRRX2 CRB1 TULP2 TF BNIP1 ZNF460 CRYBB2 EGFR MYEF2 PLEKHA8P1
GCM2 TMEM53 PPARD ZNF407 PTGDR CD1B TEKT2 ASB8 PIK3R4 POM121L9P CEACAM8 FAS UPK3A LARP4 NOD2 TDRD12 GRAP2 CDX1 CNOT4 RUNX1 KDM3A GHRHR PLA2R1 FBXL6 KIF25-AS1
LAMB4 CBFA2T3 LGALS13 JRK CCN5 TRIM48 IFT20 GLOD4 VEGFD BPESC1 TREH VIL1 EDN2 ZNF440 TPTE TMUB2 INSL6 TRIM46 AP3S2 CLUHP3 ARHGEF4 DYRK1A OSBPL2 LINC00574 ZBTB24

Down-regulated or lower (300):
GLYAT, LRFN3, POLR2I, SPOCK1, NRBF2, BORCS8, CDIPT, PCYT1B, MCM6, LOC155060, LCK, RUSC2, TUBA1A, FAM110D, CFAP68, TAPBP, DNAJC28, KRT38, DUSP3, PLAA, PTPN2, PSMD4, CATR1, ATP2C1, RALB,
SEC62, TIMP1, KCNK10, LPAR4, ANK2, CCL16, KIF1C, SLC14A2, MCAT, LOC100505960, GPD2, ZNF355P, CNGB3, NAT2, OR2J2, ART3, SYNCRIP, ITPA, CHRNB4, GPRIN2, MAN1A2, MBOAT7, LRIT1, SLC23A2, B3GNT1,
PHF8, LINC03124, HDDC2, HAS2, KCND3, RIMS3, OR2B2, PDE12, ANTKMT, BMP15, SNTA1, RBL1, MEIS2, TMCO1, GNRH1, LOC100507009, IFNA8, NAG18, NME3, EDNRB, XRCC6, HOXA2, DGKZ, ZSWIM8, MBNL1,
TRMT5, IMPG1, UMOD, HNRNPA3P1, PPME1, PRY, LOC220077, KIAA1654, SMAD6, PCDHB17P, CUTA, TRPC4, HCRT, CNNM2, OR7A17, KSR1, HMCES, RASL10A, SEC23IP, NCOR2, NRF1, ALKBH4, ARHGDIB, ACE, TOP3A,
RPL10, GLT8D1, SLC68A1, FCAR, CD180, MAP3K12, HAX1, KLHL18, RBM4, PABPN1, BRCA2, ABCB9, FN1, EPHA5, KCNK7, ODR4, HTRA2, IDH3B, SULT1E1, S100A6, CRTAM, A4GALT, NRIP2, TMSB15A, HSPE1,
ATG3, CUEDC2, CPS1-IT1, KIF3C, FUS, GOLGA3, SPTBN2, NKX2-5, RPP38, ZMAT3, IFT54, LRP6, LOC79999, CCNF, GLRA3, SMO, POU6F1, NCKAP1, KRT84, C1orf21, USP2, LMF1, TFB1M, RPL35A, SLC4A10,
SLC1A6, PRODH2, NDUFA1, BCLAF1, TLR4, CERS2, SGK1, SPACA1, DUSP8, DNASE2, YIPF5, ANKRD40CL, RBBP4, CDKL5, TMEM39B, DIAPH2-AS1, TRMT11, MPP3, CD300C, NRP1, OLA1, PIN1, PMCHL1, TEX13B, TRAPPC13,
IFNA10, SMOX, SLC15A1, NUCKS1, RPS6KA5, CPA4, PMEPA1, VIPR2, DELEC1, MAPRE3, EFNA5, GLB1L, PCDHA9, RPL7, SLC6A1, POP1, FBXO21, FAU, RARS2, RNF126P1, SLC13A3, KCNQ1, ADPGK, POLR3F, SAP30,
PARPBP, MVB12B, ZNF24, MSH3, TSPAN32, FBXO9, CENPA, CYP2F1, DNMBP, PHLDB1, ACOXL, CHRNA6, AGPAT3, FOXD3, GLTP, NOC4L, BCORL1, XPNPEP3, TLR1, FAAP100, F12, CRHBP, THEM6, CYP2B6, AACS,
RAB1B, COTL1, ST3GAL6, OR5I1, DOHH, SEPTIN6, CUL4B, GORASP2, RAB3D, TRIM3, APBB1IP, TMEM238L, DAG1, CHD4, CILK1, KHDRBS1, GP1BB, CPAP, IL33, TATDN2, CYP7A1, ATP1B4, TMEM59L, MLEC, KDELR3,
GPR32, HNF1A, ZIC4, P2RX3, RPS14P3, SMPD1, LMNA, SSR2, CCDC25, SGPL1, RRAS2, RFC5, GJA5, RFPL1, IGHG1, ELF5, CCNI, PRR3, VPS41, DNAJC11, YY2, SERP1, CDC27, ERC2-IT1, WEE1,
TLE1, BIN3-IT1, DPF3, FXR2, EGLN1, COPG2IT1, IQCK, OR7C2, ADRA1D, CEP85, SLC25A17, SDHB, CSN3, PVR, SLC19A4P, BCAP31, HOXD13, MRPS34, ADRB1, TUFM, CLCNKB, CTNNA3, ANAPC13, VAMP7, NDUFA9

Gene set: GPR146 knockdown 96h HA1E
